Gene set: Up-regulated Genes In ESC Vs iPSCs GSE85347
Species: Homo sapiens
Database: Enrichr library HDSigDB Human 2021
Study: GSE85347
Set type: gene signatures collected for Huntington's disease research
Resource: https://www.hdinhd.org/

Genes (608):
AMY2A, MTA1, EIF2A, TOM1L1, EXOC4, LSM8, STIM2, TFEB, ZNF277, TLE4, CHASERR, TRIM37, SMIM14, MGAT4C, MTRNR2L11, PLA2G2C, RNF112, ANKS6, MEGF8, PRICKLE1, SP2, KAT14, XXYLT1, PCLO, PHYKPL,
MAP3K15, PTPN18, CES2, NAT1, LAMB1, FCRL5, CDC14B, TAC4, YPEL1, SAP30, OR8B8, SCAPER, RTN4RL1, ATP2B4, PCP4, NFATC4, LIN7A, NFASC, FNDC11, SCAF4, PTP4A3, UROS, DOCK6, TMEM235, SETBP1,
CLDN3, SPDYE4, PCDH11Y, SAMHD1, DCAKD, SERINC2, ZDHHC24, MSRB2, CGREF1, DNAI4, ZNF562, CUL9, KRCC1, ZNF266, CCDC149, TTC12, ZDHHC3, EPHB6, IQSEC3, HPR, RHPN1, MAP3K9, ARHGAP21, ZNF709, ATMIN,
ESRP1, PPP3CA, LHPP, CCDC170, HPCA, PPP1R21, RAI2, PCDH1, LRRN2, PHLDB3, FBXW4, RASGEF1B, DPYSL5, ESYT2, SGSM1, DPP10, TMOD2, PEX11G, PPIP5K1, NAT2, DOCK11, KLHL41, KCNH5, SH3KBP1, SLC38A6,
SLC25A15, KNTC1, ELP6, CRYL1, SLC39A11, COPG2, ORMDL1, MTRNR2L10, SOBP, FAHD2A, UBOX5, ZC3H12B, ERICH2, UBE2E3, GALNT9, EVC, RBL2, MTHFS, MZB1, TM7SF2, CCL3L1, SAMD13, RNF213, TRIQK, PEX13,
ADAM22, PDIA2, PIMREG, IGFBP4, ZNF398, CORO6, ASAP2, ZNF322, PRAF2, ARHGEF9, RUSF1, BNIP3, SEMA5B, EGR4, TBC1D5, TSPAN10, IL36A, MACROH2A2, MTRNR2L7, MAP3K8, ANGPT1, TBC1D9B, MT2A, EFHC2, RAB12,
TMLHE, ENO2, AXIN2, PLA2G7, KLHDC9, DCAF5, HTATSF1, GCC2, CGB3, FBXO41, CGB1, GAS1, CFAP43, GRAMD2B, ANP32A, POPDC2, RIIAD1, CCL18, CTSO, KMT5C, CDH10, LEAP2, LINGO3, MYB, MYO15B,
CBX1, PTK2B, OTX2, DYNLT2B, FAM120C, ABCB8, ADAP2, SCN8A, EPHA4, P4HTM, APOB, ACOXL, ZBTB4, RNF141, NLGN2, ADGRL3, ANO2, LRFN1, L3MBTL1, KLK1, CSTF2, TRMT2B, KLK11, ST3GAL3, COL4A5,
CORO2B, GAK, PSKH1, FUT8, RTN1, FAM20A, CDC14C, PRKCB, ADPRHL1, AGAP3, ARMCX2, ADAMTS13, PABIR3, POLI, MB, GOLGB1, TFF3, ADGRB2, SYTL4, DOK1, HNRNPU, ITSN1, AMY1A, VPS8, NT5M,
ADAMTS8, ACSM1, CYBB, LZTS1, HDAC10, PNKD, FARP1, PNPLA8, VPS26C, FIGNL2, ZFP64, CBX5, ZMAT1, ACBD4, KPNA1, NR1I2, KRTAP9-6, ATAD2, FAHD2B, IGSF1, INVS, CCDC171, PCDH18, H2AC8, MXRA7,
SPECC1L, ARMCX3, LYG1, MLLT6, CNTN1, SPIN4, NPTX1, KIAA0319L, LHFPL3, MROH7, SDC3, BAHD1, SAXO6, GIMAP4, NR4A2, BAIAP2L1, GLP1R, CASP9, ARMCX6, SCMH1, NEK9, LRRC24, FGF11, GRM8, FEZ1,
ADAM5, TESC, IP6K2, CDK9, HDHD2, CACNB2, CALHM1, CACNA1E, ITGB1BP1, DNAJB13, LIG4, PXYLP1, JMJD7, ANGPTL2, GPR162, SLC25A40, CDC42EP4, CACNA1G, CCR10, MTRNR2L5, ATF7IP, PRRT3, VPS37B, FEZ2, FUCA1,
P3H3, LSAMP, PATL2, SLC44A1, MTRNR2L2, MTRNR2L1, FAM228B, GNAI1, PAQR8, L3MBTL4, MEF2D, MAP7, PRDM14, HSD17B14, KRTAP9-3, CCL3L3, ZCCHC12, PIGQ, RNPEPL1, SHLD1, SHISA3, P2RX4, STRADA, PDK1, SMIM19,
AMY1B, DCP1B, KIF26B, TOX3, RCAN2, PBX1, PLA2G4B, ANP32CP, TERF1, NAAA, PENK, AMY1C, DYNC2I1, CGB2, TMEM175, TTC17, XKR7, CCL3, BICDL2, ADAM23, DNAJC6, SFRP2, BFSP1, BEX2, DYNLT1,
FAM3B, RGL3, BMP2, BICRAL, ZCCHC18, TRAPPC13, CGB8, ARPIN, H2AC4, GSAP, BNC2, FKTN, MT1X, CABP7, SDCCAG8, CHMP6, LDB2, SSC4D, PCDHB9, SPTBN4, ZNF561, MTRNR2L3, ATR, HMGA2, SEMA5A,
CCDC85B, SOX21-AS1, GNAO1, NTNG2, RTKN2, ARFGEF3, TTC32, GNPTAB, PCDH11X, CLMN, ALDH6A1, TFDP1, PLXNA3, PREX2, BICDL1, PRICKLE4, PTCH1, PEAK1, EBF4, KIAA1614, NIPSNAP1, HTR1D, THAP2, GORASP1, GNAS,
HLA-DQB2, SEMA3D, SNX24, ROBO1, SPATA45, CACNA2D2, RWDD2B, GUCA1ANB-GUCA1A, ULK2, UTRN, SAT1, CHD6, TMEM213, ALDH5A1, SMCHD1, SAP18, MTMR1, KRTAP3-1, SELENOP, LRRC14, IGSF11, MAPK4, ZC3H12C, TFDP3, SMIM23,
KRTAP9-2, MIAT, BBS2, RSPO4, CALN1, PITPNM3, CCDC30, PLEKHA1, SLC25A23, ATP2A3, GZF1, CDK18, HAGH, FBXO24, BEX1, ABAT, TTYH1, GPR137C, SYT3, TTC23, INTS6L, FCRL3, LRRC75B, CLGN, TBX2,
GADD45G, LRRC4C, ADGRG2, CPXM1, CGGBP1, ADAMTSL1, SLC12A7, TST, KLHL5, TRAF1, TFDP2, HPS1, SAMD3, FOXO1, FBXW8, IFIH1, MRC2, SEC31B, FBXL7, POGZ, MYOM2, TMEM116, ZNF606, MOSPD2, KIZ,
ZFP14, TRAPPC6A, KIF12, GUCA1A, SCN4B, MSI2, CGB7, ABCA3, MTRNR2L13, PMS2, PPP1R1A, DCX, LINGO2, DNAAF19, MTRNR2L4, GRIK5, TRAPPC9, ST3GAL6, KHDRBS2, MAP7D3, CCDC40, HLA-DQB1, ELAC1, HEPH, ATP6V0D1,
JMJD7-PLA2G4B, CUL7, ACADSB, B3GNT9, NF1, KCNK12, ZRANB3, PPM1N, ZDHHC14, SHC2, CLSTN2, AIG1, KRTAP9-7, NREP, FASTK, CNTNAP2, R3HDM2, ERAP1, CCDC28B, CYB5D2, PYGO2, VARS2, TRDN, BCOR, USP49,
RHBDL3, DMD, LRRC66, TMPRSS2, SSBP2, NLRX1, LRRC4B, LHB, DERA, FAM53C, MYH7B, ANAPC16, UBXN10, ADGRB1, PLCL2, MTERF1, FANCB, PROX1, FLT1, CGB5, AUTS2, CAND2, DAP, TTBK1, KRTAP9-9,
FAM161B, CNGA1, NOVA2, IL17C, NF2, TMEM163, KIF24, UPF3A, SDHAF4, ZIC5, TRADD, STK39, DDX60, SVOPL, GPR19, STING1, GDF11, SLC35B3, WIPF1, CYP27A1, KRTAP9-4, AMY2B, TMEM86A, ARMC3, LGR4,
ZNF394, PCDHB10, USHBP1, LAMA1, DNASE1L1, HP, SMUG1, ABHD11, LMBR1, RORA, TMEM121B, CFAP20DC, KRTAP3-3, JAKMIP2, PCDHB4, NMRK1, OPCML, DDX17, KRTAP9-8, NEIL1, CMTR1, NEUROG1, AP3M2, HOXC8, ITPKB,
SLC24A4, TRIM38, DAAM2, PPAT, INHBB, ST8SIA3, PCBP3, FILIP1
